Organism: Mus musculus
Source: Enrichr library RNAseq Automatic GEO Signatures Mouse
Set type: genes differentially expressed between conditions of a GEO RNA-seq study

Up-regulated or higher (250):
Rab11fip4, Fhip1b, Lsp1, Tnrc6c, Usp48, Npc2, Naga, Stard10, Acss2, Wdr95, Gna15, Rabac1, Ets1, Hdhd5, Camk1d, S100a4, Ip6k1, Sytl1, Id2, Pik3ip1, Nipal3, Itgal, Fhip2a, Trp53inp1, Mospd3,
Prune1, Arhgef3, Arhgef18, Bmal1, Hbp1, Macroh2a1, Cx3cr1, Oga, Grina, Cyria, Rap1gap2, Slc12a7, Kdm3a, Klf3, Itga4, Klhl24, Gigyf1, Nptn, Laptm5, Btg1, Thtpa, Clcn4, Vsir, Emp3, Tcp11l2,
Atp2a3, Gm9843, Fryl, Med12l, Baz2a, Pttg1ip, Dop1b, Calcoco1, Sytl2, Ptpn18, Apbb1ip, Fam117a, Gas7, Ncald, Nfatc3, Ttc38, Rere, Ccr2, Maf1, Rap2a, Ubxn6, Peak1, Camk2b, Heca, Tut4,
Cd2, Gvin-ps6, Acox1, Itpr2, Smim14, Fbxl20, Abca7, Thap3, Tgfbr2, Smap2, Trappc11, Itgb2, Ccl5, Snx10, Card6, Il18rap, Dlg4, Spn, 9930111J21Rik2, Arl5c, Sp100, Orai2, Gramd4, Gimap6, Palm,
Marveld1, Nhsl2, Fbxo32, Zeb2, Glul, Gpr183, Wfikkn2, Maml1, Epsti1, Abtb1, Tmem50a, Baiap3, Kmt5b, Chd7, Golm1, Entrep3, Prkx, Cmklr1, Cd52, Ttc39c, Map1lc3b, Clcf1, Ypel3, Lair1, Ldlrap1,
Slc25a45, H2-Q10, Mrtfa, Slc20a1, Cdkn1b, Esyt2, Sbk1, Sfxn3, Crebrf, Ctla2b, Lax1, Marchf2, Acaa1a, Leng8, Pitpnm1, Smad3, Cyth1, Heatr9, Pnpla7, Tob1, Grap, Bcl9l, Inpp5k, Mical1, Mat2b,
As3mt, Gpsm3, Atp2b1, Sidt1, Dcp1b, Itpr3, Ttyh3, Pink1, Ly6c2, Sp110, Wdr45, Gmfg, Paqr7, Smpdl3b, Tecpr1, Nop53, Pbxip1, Ahnak, Rapgef2, Pogk, Mindy1, Klhl6, Pde2a, Kctd2, Hid1,
Brap, Atosb, Slco3a1, Zdhhc20, Ypel5, Pced1b, Pcmtd2, Lpin1, S100a10, Rara, Trim46, Atp1b3, Dennd4c, Sike1, Mpnd, Hopx, Adgre5, Itgam, Capn2, Pdgfb, Tmem234, Klrg1, Cd8b1, Lmbr1l, AB124611,
Ccdc88c, Crot, Stk38, Notch2, Phf21a, Fxyd5, Adgrl1, Tmem71, Bnip3l, Ccpg1, Supt4a, S1pr5, Atp10d, Mef2d, Acsbg1, Ctla2a, Rora, Nfic, Ctsd, Xpa, Kdm5b, Usp3, Selplg, Jak1, Btg2,
Armc7, Adcy7, Tnfaip8l2, Arhgap26, Dock2, Malt1, Pgm2l1, Bach1, Acp5, Selenoo, Il17ra, Cbx7, Txnip, Itgax, Dock5, Gns, Ezh1, Pou6f1, Ltb, Cdc42ep3, Nrarp, S1pr4, Rnf166, Cd6, Gabarapl2

Down-regulated or lower (250):
2610318N02Rik, Abca3, Abce1, Ccr9, Adap1, Adsl, Agfg1, Aim2, Aimp2, Alyref, Anp32b, Apex1, Arhgap39, Asns, Atad3a, Atic, Bard1, Bcat1, Bcl3, C1qbp, Cad, Carm1, Cars1, Casp3, Cbx5,
Cct3, Cct7, Cd160, Cd244a, Cdca7, Cemip2, Cenpk, Chaf1a, Chl1, Chordc1, Chst2, Chtf18, Cip2a, Cldnd1, Coro2a, Creld2, Ctc1, Ctps1, Dbf4, Ddx3x, Dhfr, Dis3, Dkc1, Dmwd, Dna2,
Dusp4, Dut, Dynll2, E2f1, E2f3, Eif2s1, Eif3b, Eif4a1, Eif4e, Eif5a, Elavl1, Epb41l2, Eprs1, Ergic1, Erh, Exo1, Fasn, Fbl, Fcer1g, Fignl1, Fkbp4, Flywch1, Fmnl3, Frmd4b, Fubp1,
G3bp1, Galk1, Gar1, Gart, Gcnt1, Gm10053, Gmnn, Gnl3, Grwd1, Gspt1, Gtse1, Havcr2, Hdac2, Hells, Hic1, Hirip3, Hmgn2-ps, Hnrnpab, Hnrnpu, Hsp90aa1, Hsp90ab1, Hsp90b1, Hspa5, Hspa9, Hspd1,
Hspe1, Hyou1, Ighm, Ilf2, Irf4, Irf8, Itih5, Kif20b, Kit, Kpna2, Kpnb1, Lap3, Larp1b, Lrrc59, Lsm2, Lyar, Magohb, Mast2, Mcm10, Mcm2, Mcm3, Mcm8, Mif, Mmd, Morf4l2,
Mrto4, Msh6, Mthfd1, Mthfd2, Mybbp1a, Naa50, Nap1l1, Ndc1, Neb, Nefh, Nhp2, Nme1, Myc, Nolc1, Nop2, Nop58, Npm1, Nsd2, Nsun2, Nt5dc2, Nudc, Nudcd1, Nudt5, Nup37, Nup62,
Nutf2-ps1, P2rx7, Pa2g4, Pabpc4, Pals2, Pcna, Pcyox1l, Pdcd1, Pdia4, Pdia6, Pfas, Pgam1, Phb1, Phgdh, Phlda3, Pitrm1, Pkmyt1, Pold1, Pold2, Pole2, Ppat, Ppid, Ppil1, Ppp1r14b, Prmt1,
Prmt3, Prpf19, Psat1, Ptges3, Ptpn5, Rad54b, Ran, Ranbp1, Rangap1, Rars1, Rbm14, Rbmxl1, Rcc2, Rexo2, Rpf2, Rpp30, Rps27l, Rrp15, Rrp9, Ruvbl2, Selenoh, Serpine2, Set, Shmt2, Ska1,
Slbp, Slc16a10, Slc25a10, Slc7a5, Smarca5, Smarcc1, Smco4, Smyd2, Smyd5, Snrpa1, Snx9, Srgap3, Srm, Srsf1, Srsf10, Srsf2, Srsf7, St13, St14, Stard3nl, Stip1, Stk39, Strbp, Suv39h1, Tardbp,
Tbc1d31, Tcp1, Tfrc, Thop1, Tmem201, Tnfaip8, Tnfrsf9, Tnfsf4, Tomm40, Top1, Tox, Trgc2, Trgv2, Trim28, Tspoap1, Tsr1, Ube2s, Uchl3, Umps, Ung, Vars1, Xpo1, Ybx1, Zfp280b, Zfr

Gene set: Dhx9 Effector Differetiation Program GSE161489 1
Study: GSE161489
